Chromosomes Healthy B6 Females GSE137791 1
Mus musculus, Enrichr library RNAseq Automatic GEO Signatures Mouse

Study: GSE137791
Set type: genes differentially expressed between conditions of a GEO RNA-seq study

Up-regulated or higher (250):
1700030C10Rik, Agpat5, Ahcyl, AI314180, Aifm1, Aldh2, Ap1g1, Arfgef1, Arhgap29, Ascc3, Asns, Asnsd1, Ass1, Atm, Atp6v0a1, Avl9, BC023105, Calhm6, Caprin1, Carmil1, Cars1, Ccdc88a, Ccnh, Cd44, Cd72,
Cd86, Cdc14b, Cdc42bpa, Cenpk, Cltc, Cnot6l, Cox5a, Cryz, Cuedc1, Dars1, Ddrgk1, Dele1, Dna2, Dop1b, Dse, Dync2h1, Dzip3, Echdc1, Eef1a1, Eef2, Eif2a, Eif2ak2, Eif2s3x, Eif3e, Eml4,
Erap1, Erhrt-ps, Etv5, Evl, Fdps, Fem1b, Fkbp7, Galnt7, Gars1, Gcat, Gen1, Gja1, Glod4, Gm12928, Gm14148, Gm14681, Gm15484, Gm15515, Gm19680, Gm2223, Gm26992, Gm4459, Gm4631, Gm6505, Gm7935,
Gm973, Gm9794, Gnptab, Got2, Gtf3c3, Guf1, Gyg1, H2ac14-ps, Hmga1, Hpf1, Hs3st3b1, Hsdl2, Hsp90ab1, Hspa1a, Iars1, Ica1, Ifi47, Ighg3, Igtp, Il15ra, Impdh2, Rif1, Ints8, Ipmk, Isoc1,
Isoc2a, Katna1, Kcmf1, Kdm5a, Kdm5c, Kdm6a, Khdrbs3, Kif2a, Klhl5, Lactb2, Lgals3bp, Lgals9, Lgalsl, Lmbrd2, Lratd2, Mapk1ip1l, Max, Pcm1, Mbnl2, Mcm6, Mctp2, Atr, Mpeg1, Mpst, mt-Nd3,
Mta1, Mtdh, Mthfd2, Mtmr1, Naa38, Nampt, Nap1l1, Nckap5l, Ndufs7, Nme4, Npm1, Nt5c2, Nt5c3, Nudt4, Nufip1, Nup107, Nup160, Nupr1, Ogfod1, Pabpc1, Paics, Pals2, Papola, Pbdc1, Pdha1,
Pgm2l1, Pigg, Pip4k2a, Pkn2, Pld4, Pmm1, Pms1, Ppat, Ppic, Ppp1cb, Ppp1r36dn, Ppp6r3, Prdm5, Prdx6, Prps1l3, Psat1, Psma1, Psma7, Psmb10, Psme1, Psmg1, Psph, Pter, Rab32, Ranbp2,
Rcbtb2, Rfx7, Rnf115, RP24-77E13.4, Rpl10a-ps1, Rpl22l1, Rpl3, Rpl6, Rpl9-ps6, Rps12-ps4, Rps12l1, Rps6ka3, Rtcb, Rtraf-ps, Samm50, Scfd1, Scpep1, Sephs2, Sigmar1, Sil1, Sirt5, Slc16a1, Slc1a4, Slc25a13, Slc25a4,
Slc46a1, Slc7a5, Slf2, Slfn3, Snupn, Acat2, Sod2, Spart, Spcs3, Spsb2, Srpra, St8sia4, Stag2, Sting1, Stk38l, Sypl1, Tatdn1, Tbc1d14, Tet1, Them6, Thg1l, Tm7sf3, Tmem192, Tmem97, Tmprss13,
Tnpo1, Tomm20, Tpp2, Tpst1, Trim30a, Trmt10c, Tspan2, Tspan3, Txnl1, Ubfd1, Unc93b1, Upf2, Usp1, Usp34, Vamp7, Vav3, Vcf2, Vps13a, Wdsub1, Wipf1, Wsb2-ps, Yars1, Ythdc2, Zfp160, Zfp820

Down-regulated or lower (250):
Lmna, Ptpn23, Actb, Gm5403, Meaf6, Rcn3, Gm20589, Cflar, Rtn4rl1, Atp11a, Herc2, Tpm4, Clcn7, Oas1a, Btbd10, Tmem176a, Chfr, Celsr1, Klf7, Ptms, S100a6, Tnfrsf18, Srgap2, Gm10563, Ddx3y,
Trim41, Samd1, Ikbke, Kifc5b, Prr14, Il1rl1, Hdac6, Mpp2, Psd4, Dbndd1, N4bp2l1, Kdm5d, Sh2b1, Micall1, GM10800, Furin, Hacl2, Arid5b, Irak2, Fes, Slc14a1, Agtpbp1, Cirbp, Mcl1, Adamtsl4,
Parva, Dctn1, Cgas, Cap1, Dock5, Zcwpw1, Tepsin, Igsf11, Abi3bp, Hddc3, Pkd1, Cchcr1, Mcoln2, Nfkbiz, 6430550D23Rik, Ikzf4, Mapkapk2, Itpr1, Lmtk2, Fhod1, Ubr4, Ntng2, Nxnl1, St6galnac2, Prss53,
Tafa3, Cdkn2c, Il17f, Mon1b, Nr4a1, Tsc22d1, Tbc1d30, Hrh2, Abca2, Eif2s3y, Pcnt, Tmem43, Plekho1, Mif4gd, Syne3, Lilrb4b, Syt11, Chrnb2, Gm4760, Suox, Muc6, Emp1, Ecm1, Trgc4, Nat8f4,
Myo18a, Foxp3, Plec, Has3, mt-Nd4, Zswim8, Myl6, Rarg, Map3k12, Mme, Ctdspl, Wdr1, Glrb, Nr2f6, Zhx3, Iffo1, Lilrb4a, Lrrc32, Rragd, Trgc1, Msl3, GM21738, Sesn3, Dpysl2, F8a,
Iqgap3, Slc4a8, Mus81, Rims3, Pcdhgc5, Mroh1, Rorc, Sptb, Med13l, Arhgef12, Tmie, Lars2, Fam81a, Cish, Adgrl1, Mast4, Jak2, Mast2, Arpc5, Dok2, Arnt2, Gm15807, Celsr2, Map3k8, Mgat5,
Phex, Zzef1, BC022960, Myh9, Mcc, Ftl1, Hipk2, Vps13d, Elk4, Ephb6, Tle3, Zfp608, Hdac4, mt-Nd6, Arid5a, Flna, Acap3, Prps2, Hemk1, Gm16077, 6430571L13Rik, Tln1, Cyb561d1, Pon2, Tgfbr3l,
Uty, Gm3755, Cbx6, Fgf9, Zcchc18, Zdhhc8, H2ax, Cnn2, Exph5, Apc2, Tmsb4x, Ttn, Cnot12, Gm12411, Npas4, Ntrk3, Xlr4b, St3gal1, Gm20696, Tlr7, Ptov1, Irf2bp2, Gm28438, Kndc1, Gm29216,
Ubald1, Atp2b4, Casp4, Dennd5a, Itgae, Bcr, Hccs, Gpr68, Map3k11, Rhbdl3, Fndc10, Dync1h1, Rab11b, Adam8, GM10719, Mapk11, Zfp457, Foxj2, Gm45234, Fam229b, Lama5, Tiam1, Plekhg3, Rufy3, Als2cl,
Hmg20b, mt-Nd5, Actg1, Zyx, Numa1, Ehbp1l1, Myl12a, Ccdc92, Ppp1r9b, Vamp1, Btg1, Nab2, Rasgrp4, Mllt6, Vasn, Yes1, Mdga2, Fos, Ppp3ca, Kmt2d, Ttbk1, Irs2, Gm2606, Agap1, Trgc2
